CPC020 MCF7 24H-BRD-A25088322-10.0
Homo sapiens, Enrichr library LINCS L1000 Chem Pert

Set type: genes differentially expressed after treatment with a drug or compound
Resource: https://clue.io/

Up-regulated or higher (57):
ABCC5, ALDOB, ALMS1, AMACR, AMT, AMZ2, ANKRD12, APBB2, APEH, AQP7, ARF6, ARHGAP25, ATG12, ATP2A3, ATP6V0E1, BHLHE40, BNC2, BTF3P11, BTN3A3, CALM1, CCR3, CCR9, CD40, CD47, CD81,
CDC40, CDHR1, CLN3, COBL, COL4A3, COMMD8, CRYZ, CTNNA1, CYLD, DNAJC22, EP300, ERGIC3, ERLIN1, FDFT1, IL21R, ITGA8, KCND3, LDB3, LOC100170939, LOXL1, MBNL2, METTL4, MISP, NOC2L, PROS1,
PTK2B, RAC2, RPAP1, SYNGR3, TMEM258, UBQLN2, USP14

Down-regulated or lower (40):
NET1, CLINT1, FLAD1, BCAR3, IDH3G, GPR37L1, WDR83OS, BAZ2A, DUSP3, TBC1D31, ARIH2, IGFALS, AGXT, ITGB5, DYNLL1, KIFBP, TNFRSF11B, ZNF132, LPCAT4, OXCT1, BABAM2, PLSCR1, WIPF2, CXCL2, CCDC59,
HYOU1, FBRS, LSR, LRRC41, BBLN, ATP2A3, AXIN1, CPSF7, BBIP1, PRDM2, PHC1, TACC2, CYP4F2, TM4SF1, ALDH3B1
